lncRNA141992 experiment 266
Mus musculus, LncRNA2Target, expression changes after lncRNA knockdown or overexpression

Genes that go up (14):
Rnf152, Gm8838, Cldn5, Etfbkmt, Slc24a4, Rnase10, Cel, Gm16581, Dazl, Lrig3, Cobl, Cdh3, Gm29183, Gm43568

Genes that go down (6):
Rpl30-ps2, Cd40lg, Gm12807, Rfpl4, Tmem141, Gm16437
